Gene set: alverine-6345
Species: Homo sapiens
Database: Harmonizome dataset CMAP Signatures of Differentially Expressed Genes for Small Molecules
Set type: small molecule perturbation
Association: gene-small molecule associations by differential expression of gene following small molecule perturbation
Measurement: gene expression by microarray

Increased expression (99):
FUBP1, CACNA2D2, CPNE7, MRTFA, RNF122, ADAM12, KMT5A, MST1, PRKAR1B, XIAP, STK24, GPR17, MFN2, TM4SF1, DNM3, TBC1D30, FLI1, ARHGEF12, VAMP2, PRB1, DRC4, NF1, HEXIM1, HLA-DPA1, DMPK,
NUMA1, FOSL2, CREB3L1, ANKLE2, PLD2, LRP6, PCGF3, ACVR1B, RAB36, IL5RA, HOXC10, DCTN1, RAD52, CD8B, BAZ2A, ATP6V1D, PDLIM7, IQCK, PPP4R4, CRTC1, IRAK4, DST, MAPK7, CCS, MID1,
PARM1, ASIC4, VAV3, RPL10, PLEKHA6, KLHL20, PIGQ, MTCL2, FRMPD1, OR2H2, C9orf40, EPM2A, GNG7, PPP1R3D, EFNB3, CSPP1, ZFP30, LYL1, SAFB, RYR2, PDE1C, MTAP, NDE1, NAAA, HPN,
UBE4B, COL1A1, FGFR1, DHODH, PDCD2, TNFSF9, PRAMEF11, CDH6, TSFM, EXOSC2, PLCL2, PAFAH2, SIRT6, APOLD1, KIF1A, HNF1B, IKBKE, PRDX2, TTLL3, LDB1, INO80B, TGFB2, FOLH1, FH

Decreased expression (98):
AAAS, ABHD8, ACADS, AKR1B1, ALKBH4, ARHGDIB, ARL15, ARMCX2, ARMCX4, ATP13A2, BTF3P12, C1orf35, CCDC85C, CDH3, CDT1, CINP, CMAS, CNNM4, CTC1, CUL9, DCAF17, DHRS11, DTX4, DZANK1, EGF,
ELP3, ERMAP, EVPL, F3, FCHO1, FOXA1, GFPT2, GNA13, GRPR, HDAC7, HOXC8, JHY, KCNMB3, KIF13B, LSR, MACF1, MAGEH1, MAPK12, MBTPS2, MCOLN1, MCTP1, METTL25B, MVP, MYOZ3, NHEJ1,
OLFML2A, OVGP1, PADI1, PAQR4, PCBP4, PCSK7, PCYT2, PDE12, PID1, PIGL, PLA2G15, POLR3D, POMT2, PPP4R3B, PRSS16, PTGES2, PTGFR, RBM38, RNF146, RNPEPL1, ROGDI, SCML2, SLC2A10, SLITRK5, STX1A,
SUV39H1, TESK2, THBS3, TIGD6, TLN1, TNKS2, TRIM21, TRIM9, TSKU, TSPAN15, TTC17, TUBA3C, VPS39, ZC3H3, ZDHHC14, ZFHX3, ZNF408, ZNF528, ZNF571, ZNF592, ZNF675, ZNF862, ZXDC
